# CRCGN017_MCF10A.WT.HP_24H:B09

Organism: Homo sapiens
Source: Harmonizome dataset Carcinogenome Chemical Perturbation Carcinogenicity Signatures
Set type: small molecule perturbation
Association: gene-small molecule perturbation associations by differential expression of gene following small molecule perturbation
Measurement: gene expression by L1000 assay

5,7-dichloro-4-(4-fluorophenoxy)quinoline 11.43 um perturbation at 24 h in MCF10A.WT.HP (Carcinogenome)

Increased expression (12):
CXCR4, PTGS2, STK10, STAT3, INPP4B, CDKN1B, PDLIM1, DUSP11, HOXA5, HDAC3, EIF4EBP1, MBIP

Decreased expression (30):
- NPDC1 (neural proliferation, differentiation and control 1)
- HACD3 (3-hydroxyacyl-CoA dehydratase 3)
- DNM1L (dynamin 1L)
- YME1L1 (YME1 like 1 ATPase)
- SNCA (synuclein alpha)
- BID (BH3 interacting domain death agonist)
- ATP1B1 (ATPase Na+/K+ transporting subunit beta 1)
- TKT (transketolase)
- YARS2 (tyrosyl-tRNA synthetase 2)
- NLRP4 (NLR family pyrin domain containing 4)
- MTPAP (mitochondrial poly(A) polymerase)
- WASHC4 (WASH complex subunit 4)
- IGFBP7 (insulin like growth factor binding protein 7)
- ABI1 (abl interactor 1)
- CYB561 (cytochrome b561)
- RNASE2 (ribonuclease A family member 2)
- TMPRSS2 (transmembrane serine protease 2)
- XPO7 (exportin 7)
- RASAL2 (RAS protein activator like 2)
- PDSS1 (decaprenyl diphosphate synthase subunit 1)
- FOS (Fos proto-oncogene, AP-1 transcription factor subunit)
- FAM110D (family with sequence similarity 110 member D)
- CD81 (CD81 molecule)
- WAC (WW domain containing adaptor with coiled-coil)
- GDAP1L1 (ganglioside induced differentiation associated protein 1 like 1)
- ROBO3 (roundabout guidance receptor 3)
- EFS (embryonal Fyn-associated substrate)
- PHOX2B (paired like homeobox 2B)
- S100A8 (S100 calcium binding protein A8)
- TEAD3 (TEA domain transcription factor 3)
